Organism: Homo sapiens
Source: Harmonizome dataset CMAP Signatures of Differentially Expressed Genes for Small Molecules
Set type: small molecule perturbation
Association: gene-small molecule associations by differential expression of gene following small molecule perturbation
Measurement: gene expression by microarray

Increased expression (100):
TAB1, RRH, ZNF639, WTAP, IL36RN, CLCA1, CA9, TNS4, POMT2, MPZ, TM4SF5, PCOTH, ABHD8, TBXT, GRTP1, FAT4, USB1, MLANA, BET1L, CD34, GYG2, CTSG, HCN4, GREB1L, TSC22D4,
YIPF2, GPM6A, DENND2A, CCDC71, TNS1, CA14, XRCC3, TRPC4, MYEF2, NKX3-1, APOC4, TP53I11, ERC1, HSPB6, CLCN7, EPS8L1, CRH, LAG3, PIK3IP1, CROCCP3, RIPOR2, SMC1A, HAP1, LINC00115, PRKG2,
CRMP1, VEZT, SELENOP, SCAPER, COL3A1, PKD1L1-AS1, TGFBI, CYLD, LMOD1, SLC24A1, SAFB, CNTN6, KIAA1549L, ICOSLG, SPOCK3, SLC17A7, SMAD7, ATP9A, PDK4, OSGIN1, MEGF8, CD48, CYP2A6, TULP2, GREM2,
PTK7, HOXD11, VAV1, CA5B, QPRT, ITGB3, DPF1, OR2F1, RUNX2, H1-3, COL14A1, PCYT1A, ACSL5, AHNAK, C2CD2L, CHI3L2, SOCS3, COL4A3, NAGLU, ABCG4, NRXN3, TUT4, MFAP3L, SLC7A8, HTR4

Decreased expression (96):
ACBD4, AMT, ANP32A-IT1, AP4M1, ASAP3, B3GALT4, BAHCC1, BAK1, BMP15, CCT6B, CDK3, CDKN2D, CEACAM4, CES3, CHM, CHRNA10, CHST8, CLEC2B, CNGB3, CRLF1, DDN, DDX31, DHRS9, EHMT1, EIF2AK2,
EIF5A2, FGL1, FOXN2, FUZ, GAL3ST4, GALK1, GCNT2, GRB7, GTF3C5, H2AC13, H2BC11, H2BC14, H3C8, H4C4, HOXA2, HOXA7, HYMAI, IFNA14, IFNAR1, IL12A, IL7, INCENP, IRF6, KLRG1, KRT31,
LIPG, MACIR, MAGI1, MBL1P, MFSD6, MILR1, MRAS, MXRA8, MYH15, NAG18, NEAT1, NECTIN3, NPFFR1, NPHS2, NUP62CL, ORAI3, OSMR, PER3, PGPEP1, PHLDA3, POLR1HASP, PPT2, PRAMEF11, PRELID3A, RAC3,
RHOBTB2, S100A3, SCN10A, SHPK, SLC14A1, SLC43A1, SLC5A2, SLC9A8, SRD5A3, SUGCT, SULT4A1, TAF13, TCEAL2, TFAP4, TIGD6, TPRA1, UGT8, ZNF205, ZNF230, ZNF41, ZNF671

Gene list: tranexamic acid-5762
